Fillalbin
Homo sapiens, Enrichr library LINCS L1000 Chem Pert Consensus Sigs

Set type: genes differentially expressed after treatment with a drug or compound
Resource: https://maayanlab.cloud/sigcom-lincs/#/Download

Up-regulated or higher (247):
POSTN, FLRT3, VAMP8, KRT5, NKG7, GPR37, CA12, ID1, LGALS3BP, PSRC1, TCL1A, SMAD1, AMOTL2, FKBP10, NNMT, HEY1, MTRR, BCL7B, CYBA, CCN5, GPRC5A, PRB3, DNAJC12, PTGES, ALDH1A3,
CACNA2D2, SHB, NXN, RIN2, FOXC1, MAGED1, COA3, CPB1, LAMC1, PLAC8, POLR2I, ANP32A, ADIPOR2, SPRR3, KCNS3, STC2, HP, DKK1, CGA, MRPS16, MFAP4, FXYD3, APOBEC3B, SIX2, CHEK2,
AUTS2, TFPI2, PUDP, CREB1, KRT13, MAP7, NYNRIN, DLC1, WASF1, SRC, HAMP, NFE2, SERPINI1, RAB5IF, UBE2C, PNMA2, KRT24, GEM, TRIP13, GNAS, SNX3, CCNE1, CLEC3B, AGT, PCP4,
TOP1, PTPN13, RNF130, POLE2, PTGIS, KRT19, TGFB3, BCAT2, TNNT1, COL3A1, VPREB1, MYCBP, HMGN1, SPRR2B, CCNA2, MMP7, CP, LPAR1, PRSS23, PPP4R1, CDC42, MRGBP, FZD2, GZMM, TSPAN13,
NDN, ODC1, CTSG, SFTPB, IGLL1, TMEM165, PLTP, CHEK1, ADGRG6, CXCL13, BPGM, CDC20, LTF, MREG, LDHB, NQO1, SIX1, BUB1, LIMA1, AGR2, GUCY1A1, ARFIP2, RIC8A, LSP1, AGAP1,
INTS3, FAF2, SOX11, CEACAM6, PPP1R3C, PFN2, ADORA2B, IFITM2, IRX5, MUC5AC, KDELR3, DLD, IFITM3, SCAND1, SPAG6, MTCL1, FBLN2, HES1, PRR7, F12, ERBB4, GPX3, PAX6, UQCRFS1, AKR1C2,
HPGD, E2F2, NRP1, STUB1, STXBP2, GFAP, CST7, DLGAP5, PMM2, ACKR1, PDLIM7, SIRT3, SELENOP, TFPI, RAD23B, PROCR, S100A2, KRT18, FST, PENK, CD22, EXOSC4, TAF10, HGF, PVALB,
DCPS, PRELID3B, POLR2L, CRLF1, FCN3, ASCL1, DCK, MB, GLS, VPS72, ADA, NACC2, GPX1, CKAP4, NPY, PPAT, PGC, FBN2, SASH3, SPINK5, AGPAT2, RNF167, B4GALT5, IFITM1, S100P,
TIMP3, CDCA3, P3H4, CDA, C2CD5, PIP5K1A, WFDC2, TMPRSS11E, EIF5, SNX7, FSD1, C5, EFHC2, RGL1, STK39, LYPD1, SPDL1, FEZ1, COL2A1, TSPAN4, FAM110B, MNAT1, ATP9A, DIMT1, HSPB8,
MBP, C1QA, BLNK, KRT14, TESC, CCNB1, PIP, BBOF1, S100A9, RPIA, BIRC5, STK26, FCGRT, FBXO11, MGAM, PTHLH, HAS2, DYNLT1, ZNF423, GALNT14, CTSC, RIPK4

Down-regulated or lower (246):
CLEC11A, SEC61G, GGCT, ANXA1, ADA2, DMTF1, SKAP2, PCK1, TSHR, RASA4, LGR5, SLC7A11, LRP4, COL11A1, FOXN3, HERPUD1, FABP1, HMOX1, MATN2, CHN2, CXCL5, PKIA, ENGASE, TLE1, WT1,
VAMP1, NR3C2, NR4A1, DUSP5, TUBB6, CEMIP, OSBPL3, FXR1, GNAI1, GREB1, CDK5RAP3, TBC1D4, GPRASP1, OAS3, ATP6V1D, SCGB1D2, PTDSS1, HBB, TCF7, DENND4C, AHNAK, NRP2, CR2, PHLDA1, PSAP,
MX1, ZBTB18, IFI6, EGR1, LEF1, GDF15, COL10A1, VEGFA, NUP85, PHLDA2, TRIM36, SERPINA1, SFRP1, PIR, ELOVL2, HSPA4, NID2, HEPH, SUSD6, SLC39A14, SERPINB9, PI4KA, ELOVL5, DDIT4, DNAJB1,
ST6GALNAC5, SFRP4, VDR, MKNK2, S100A10, PPP2R3C, CD200, LCK, LY75, CD55, KRT81, KLK10, CES3, RAB3B, CCN2, EFCAB14, PARP2, STAT1, CST6, IER5, ZNF430, ZNF589, ACSL1, NES, NT5E,
WIPF2, HLA-B, CST1, CDK14, DDX3Y, THBS1, PLAT, FZD6, C3, CSGALNACT1, KCNN4, DYNC1I1, CDH2, DPYSL3, ZKSCAN1, SLC30A1, TGFBI, TBX3, LXN, SERPINE2, IGFBP5, PSMC3, ATP5PD, TBL1XR1, ATP6V1B2,
GREM1, TFF3, TRIM2, CCDC86, ABLIM1, CXADR, MAFG, PCSK5, LSM5, ITGA5, GPR137B, STC1, TRIB2, API5, BTG1, AADAC, DUSP6, EGR3, EIF1AY, CTSS, CHP1, MMP12, HSPA6, RUBCNL, RGCC,
SERINC5, LYZ, VGLL4, RPS4Y1, SORD, CD44, CDKN1A, NR1H2, MAFB, CCR2, NFE2L3, FOSB, INHBA, NEU1, SLC46A3, COL15A1, PID1, ARHGEF40, PDK4, AEBP1, RTN1, PDE4B, GNS, EPHB2, TRIM22,
GAS6, ATF3, SERPINA5, TSC22D3, FILIP1L, HERC6, CRIP2, APLP2, MMP1, KLF6, LGALS4, TMEM255A, AKT3, KDM3A, TUBB2A, PRKCA, BHLHE41, QPCT, TMEM158, ITGA6, MAMLD1, YWHAB, DOK5, TG, ATP8A1,
STAR, CAST, FGL2, FAM111A, TPP1, AZIN1, DUOX2, ALCAM, PDCD4, ESYT1, IFI44L, SPATA2L, CDH1, HSPH1, CYP51A1, GPA33, DGKA, TXNL4B, EIF5A, PIEZO1, PLAU, TAOK3, ASS1, MDFIC, TM9SF3,
ZMAT3, DIRAS3, MT1X, CAPN2, ASRGL1, KDM5D, HMGCS1, OLFM4, SEC62, CLIC5, ZNF586, ATP2B1, P4HB, ARL4A, CD99, HMG20B, MYBL1, GBP2, ENO2, CALD1, IGF1
